Organism: Mus musculus
Source: Enrichr library RNA-Seq Disease Gene and Drug Signatures from GEO
Set type: genes differentially expressed between conditions of a GEO RNA-seq study
Resource: http://www.ncbi.nlm.nih.gov/geo/

Up-regulated or higher (499):
Tex47, Ccdc202, 4933405L10Rik, Taf7l2, Scart2, AC123873, AC125178, AC132444, AC133103, AC140365, AC164084, Adgrb1, Adgrf4, Ahnak2, AK157302, Aplp1, Apol11b, Arhgdib, Ascl1, Atp4b, AW551984, B430305J03Rik, Baat, BC025446, Bloc1s2-ps,
C1s2, C87499, CAAA01096603, Cadm4, Camk4, Cd248, Cd300ld3, CH36-169F23, Chchd10, Chrna6, Cimap1a, Cnga4, Cpa4, CR974586, Crmp1, Cryab, Cxcl17, Ddx3y, Defa-ps15, Defa-ps7, Defa21, Defb12, Defb21, Defb30, Defb47,
Defb4, Dpep3, Dusp15, Eda2r, Eif2s3y, Elfn2, Fam162b, Fam216b, Fgfr2, Gabrq, Garin5b, Gdf7, Gdpd3, Krabd5, Gm10167, Gm10192, GM10205, Krtap6-7, Gm10238, Gm10240, Gm10254, Gm10259, Gm10283, Gm10288, Gapdhrt2,
Gm10401, Gm10481, GM10718, Gm10731, Atp6-ps, Gm11406, Gm11416, Gm11430, Gm11443, Gm11451, Gm11481, Gm11507, GM11518, Gm11543, Gm12137, Gm12155, Timd5, Gm12180, Gm12201, Gm12378, Gm12791, Pramel18, Gm12814, Gm12825, Gm12844,
Gm12871, Gm12887, Gm13303, Gm13316, Gm13370, Gm13409, Gm13422, Gm13435, Gm13445, Gm13457, Gm13466, Gm13478, Gm13492, Gm13503, Gm14086, Gm14193, Gm14214, Gm14234, Gm14251, Gm14278, Gm14301, Gm14332, Gm14348, Gm14388, Gm14402,
Zfp1009, Gm14803, Gm14815, Gm14825, Gm14834, Gm14842, Defa38, Gm14887, Pramel3d, Gm15375, Gm15403, Gm15432, Gm15504, GM15662, Gm15763, Gm15785, Gm16354, Gm16367, Gm16383, Gm16405, Gm16418, Gm16430, Gm16440, Gm16478, H2al2b,
Gm18055, Gm18063, Gm18150, Gm18183, Gm18199, Gm18215, Gm18306, Gm18330, Gm18349, Gm18358, Gm18665, Gm20156, Eif1ad4, Gm20391, Gm20409, Gm20450, Gm20482, Mtrnr2l7, Gm21249, Gm2128, Gm21294, Gm21317, Gm21362, Gm21394, Gm21425,
Gm21454, Gm21488, Ccl21d, Gm21983, Gm2505, Gm2566, Gm26701, Gm2676, Gm2691, Gm26928, Gm28047, GM28372, Gm28581, Gm28598, Gm28615, Btbd35f12, Gm28635, Gm28647, Gm28669, Gm28686, Gm28705, Gm28736, Gm28752, Gm28845, GM29106,
Gm29503, Gm29523, Gm29544, Gm29554, Gm29573, Gm29592, Gm29604, Gm29615, Gm29633, Gm30708, Pramel56, Gm3264, Gm3298, Tex51, Gm3544, Tm9sf5, Gm3671, Gm36858, Gm36983, Gm37007, Gm37044, Gm37177, Gm37981, Gm4017, Gm4222,
Gm42459, Gm42511, Gm42543, Gm42623, Gm42657, Gm4271, Gm43978, Gm44003, Gm44032, Gm44074, Gm44099, Gm44137, Gm44158, Gm44184, Gm44219, Gm44648, Gm4764, Gm4781, Gm4792, Gm4823, Gm4845, Gm4855, Gm4863, Gm4886, H2al1j,
Gm5051, Gm5624, Gm5670, Gm5694, Gm5705, Gm5715, Vmn1r244, Gm5739, Gm6158, Gm6418, Gm6429, Gm6445, Gm6462, Gm6490, Gm6586, Gm6919, Gm7442, Gm7506, Gm7611, Gm7656, Gm7909, Gm8379, Gm8396, Gm8439, Gm8486,
Gm8521, Gm8750, Speer1k, Speer1g, Gm9364, Gm9397, Gm9419, Gm9434, Gm9449, Pate11, Gm9529, Gm9560, Gm9587, Gm9797, Gpr101, Gpr158, Gpr6, H1f9, H2-M2, Hhipl1, Hhipl2, Hmcn2, Ifi30, Ifna2, Ifnab,
Igdcc3, Ighd2-7, Ighd5-5, Ighd5-6, Ighg1, Ighg3, Ighv1-10, Ighv1-18, Ighv1-20, Ighv1-22, Ighv1-3, Ighv1-34, Ighv1-43, Ighv1-53, Ighv1-60, Ighv1-7, Ighv10-3, Ighv2-2, Ighv2-5, Ighv3-6, Ighv5-9-1, Ighv9-4, Igkv1-122, Igkv2-109, Igkv3-4,
Igkv4-50, Igkv4-53, Igkv4-57, Igkv4-59, Igkv4-72, Igkv5-43, Igkv6-32, Igkv8-24, Igkv9-120, Kcnj11, Kcnk2, Klk1b1, Klk1b19-ps, Klk1b28-ps, Klrg1, Krt14, Krt32, Krt40, Krt42, Krt74, Krt81, Krtap16-3, Krtap9-5, Lars2, Lvrn,
Mc4r, Mogat1, Mup-ps16, Myod1, Obox4-ps32, Obox4-ps5, Obox7, Or5g23, Or12d12, Or2ah1, Or5m13, Or5m3, Or12d14-ps1, Or8k17, Or1ad7-ps1, Or2y1c, Or2y1g, Olfr1401-ps1, Or9s14, Or10v9, Or4d10, Or5an1, Or5b94, Or8b8, Olfr184-ps1,
Or5h23, Or5ac17, Or5ac23, Or6d15, Or2w25, Or1m1, Or8c11, Or2k2, Or13f5, Or52ad1, Or13a28, Or52z13, Or52z15, Or51k2, Or51i1, Or52ac1, Or52n21-ps1, Or52z1, Pcna-ps1, Pdzrn3, Phlda3, Phospho1, Pik3c2g, Plpp4, Plppr5,
Pmp2, Pnma5, Ppbp, Ppp1r2-ps3, Pramex2, Prdx2-ps2, Prl2c1, Prl3d2, Ptprg, Ret, Ribc2, Ripply1, Rln3, RP23-323L3, RP23-325D10, RP24-235C16, RP24-235K6, RP24-281J17, RP24-306C18, RP24-345M16, RP24-351P7, RP24-364D22, RP24-370L8, RP24-380D10, RP24-410B18,
RP24-462N24, Rpl15-ps3, Rps10-ps3, Rps12-ps18, Rps13-ps2, Rps15a-ps2, Rps16-ps2, Rps16-ps3, Rps19-ps13, Rtp1, Satl1, Sftpc, Slc14a2, Slc25a31, Slc45a1, Slc47a2, Slc5a5, Slc6a3, Sox3, Hyal5, Spanxn4, Spink8, Stfa1, Stfa2, Stfa3,
Sult2a-ps2, Sult2a1, Supt20-ps, Sval1, Svs5, Taar7b, Tac2, Tbx19, Tcp10b, Tex11, Tex19.1, Tgm6, Tgm7, Tmem200a, Tmem89, Trbj2-2, Trdd2, Trgj2, Tspy-ps, Ucn3, Ucp3, Ugt2b36, Upk1b, Usf2-ps1, Uty,
Vhl-ps1, Vmn1r-ps106, Vmn1r-ps113, Vmn1r-ps127, Vmn2r-ps104, Vmn2r-ps17, Vmn2r-ps26, Vmn2r-ps38, Vmn2r-ps46, Vmn2r-ps54, Vmn2r-ps55, Vmn2r-ps62, Vmn2r-ps70, Vmn2r-ps79, Vmn2r-ps86, Vmn2r100, Vmn2r108, Wscd2, Zfp365, Zfp572, Zfp648, Zfp781b, Zic3, Znrf4

Down-regulated or lower (498):
Abce1, AC149090, Acly, Acsl5, Actb, Actg1, Actr3, Adgrl4, Akap13, Akr1a1, Alas1, Aldh2, Aldoa, Anapc5, Ankrd13a, Ankrd28, Arf1, Arf6, Arhgap45, Arpc1b, Arpc2, Atp1a1, Atp5f1a, Atp5f1b, Atp5f1c,
Atp5pb, Atp8b4, Atrx, B2m, Baz1a, Baz1b, Bclaf1, Birc6, Brd2, Btf3, Bzw1, Calm1, Calm2, Calm3, Calr, Canx, Caprin1, Capza2, Ccdc107, Ccl9, Ccr2, Cct2, Cct3, Cct4, Cct5,
Cd24a, Cd34, Cd93, Cdc42, Cdca7, Cdk4, Cdk6, Cfl1, Cggbp1, Chd4, Clec12a, Clic1, Clk1, Cltc, Cmtm7, Cnbp, Cnot1, Copa, Coro1a, Cox4i1, Csde1, Csnk1a1, Cst3, Ctnnb1, Ctsd,
Ctsg, Cux1, Nopchap1, Dapp1, Ddb1, Ddost, Ddx17, Ddx39b, Ddx5, Ddx6, Dek, Dhx15, Dnmt1, Dock10, Dock11, Dync1h1, Eef1a1, Eef1b2, Eef1g, Eef2, Eif2s3x, Eif3a, Eif3b, Eif3c, Eif3e,
Eif3l, Eif4a1, Eif4a2, Eif4b, Eif4g1, Eif4g2, Eif4h, Eif5a, Elane, Emb, Eno1, Eprs1, Erbin, Erdr1x, Ewsr1, F13a1, Fam107b, Fau, Fermt3, Flna, Flt3, Fos, Ftl1, G3bp1, Gapdh,
Gdi2, Glud1, Gm10123, Gm10275, Uba52rt, Gm15459, Gm15500, Rpl35rt, Gm28661, Gm29216, Gm42927, Gm4332, Rps7-ps3, Gm7536, Gm8730, Gvin4, Gnai2, Gnas, Gpx1, H1f1, H1f2, H1f3, H1f4, H1f5, H2-D1,
H2-K1, H2ac13, H2ac4, H2az1, H2bc11, H2bc12, H2bc13, H2bc15, H2bc3, H2bc6, H2bc8, H2bc18, H3f3a, H3f3b, H3c10, H3c2, H3c3, H3c6, H3c7, H4c1, H4c12, H4c16, H4c3, H4c4, H4c6,
H4c8, Hdgf, Hdlbp, Herc1, H2ac10, HIST1H2AP, H2bc24, H4c18, H2ac18, H2ac19, Hjurp, Hk3, Hmgb1, Hmgb2, Hmgn2, Hnrnpa2b1, Hnrnpc, Hnrnpf, Hnrnpk, Hnrnpl, Hnrnpu, Hp1bp3, Hsp90aa1, Hsp90ab1, Hsp90b1,
Hspa4, Hspa5, Hspa8, Hspd1, Hyou1, Idh2, Impdh2, Ipo5, Ipo7, Iqgap1, Iqgap2, Irf2bp2, Irf8, Itga4, Itm2b, Ivns1abp, Jun, Kpnb1, Lbr, Lcp1, Ldha, Lman2, Lmnb1, Lmo2, Lta4h,
Luc7l2, Lyz2, M6pr, Macf1, Macroh2a1, Mapkapk2, Matr3, Mbnl1, Mcm2, Mcm3, Mcm5, Mcm6, Mcm7, Mga, Mib1, Mki67, Mlec, Mob1a, Morf4l1, Mpo, Ms4a3, mt-Atp6, mt-Co1, mt-Co2, mt-Co3,
Mta2, Mtdh, Myb, Myh9, Myl12b, Myl6, Naca, Nap1l1, Ncapd2, Ncoa4, Ncor1, Nedd4, Nin, Nme2, Noct, Nono, Nop58, Npc2, Npm1, Nsd2, Nucb1, Nucks1, Nucleolin, Numa1, Nup205,
Nup210, Oaz1, Osbpl8, P4hb, Pabpc1, Paics, Parp1, Parvg, Pcna, Pdia3, Pdia4, Pds5a, Pebp1, Pgam1, Pgk1, Phgdh, Phip, Gpi1, Pkm, Plac8, Pola1, Ppia, Ppp1ca, Ppp1cc, Ppp6r1,
Prdx1, Prkar1a, Prpf19, Prpf8, Prtn3, Psap, Psmb8, Ptbp1, Ptbp3, Ptma, Ptp4a2, Ptprc, Pum2, Rab44, Rack1, Raly, Ran, Ranbp2, Rbbp4, Rbm3, Rbm39, Rcc2, Rgs1, Rif1, Rpl10,
Rpl10-ps3, Rpl10a, Rpl10a-ps1, Rpl11, Rpl13, Rpl13a, Rpl14, Rpl15, Rpl17, Rpl18, Rpl18a, Rpl19, Rpl21, Rpl22, Rpl23, Rpl23a, Rpl24, Rpl26, Rpl27-ps3, Rpl27a, Rpl28, Rpl28-ps1, Rpl3, Rpl3-ps1, Rpl30, Rpl31,
Rpl31-ps8, Rpl32, Rpl34, Rpl35, Rpl35a, Rpl36, Rpl36a, Rpl37, Rpl37a, Rpl38, Rpl39, Rpl4, Rpl41, Rpl6, Rpl7, Rpl7a, Rpl8, Rpl9, Rplp0, Rplp1, Rplp2, Rpn1, Rpn2, Rps10, Rps11,
Rps12-ps3, Rps13, Rps13-ps1, Rps14, Rps15, Rps15a, Rps17, Rps18, Rps19, Rps2, Rps20, Rps21, Rps23, Rps23-ps1, Rps24, Rps25, Rps26, Rps27, Rps27a, Rps28, Rps29, Rps3, Rps3a1, Rps4x, Rps5,
Rps6, Rps7, Rps8, Rps9, Rpsa, Rrm1, Rsl1d1, Rsrp1, S100a8, S100a9, Sdcbp, Sec61a1, Serbp1, Serf2, Serp1, Serpinb1a, Set, Setx, Sf3b1, Sf3b3, Sfpq, Skp1, Slc25a3, Slc25a5, Slc38a6,
Slk, Smarca5, Smchd1, Snrnp200, Snrpb, Sod1, Son, Sox4, Spn, Sptan1, Sptbn1, Srgn, Srsf1, Srsf2, Srsf3, Srsf5, Srsf6, Ssr1, Ssrp1, Stag2, Stmn1, Sun2, Taldo1, Tcf25, Tcp1,
Tfdp1, Thrap3, Tkt, Tln1, Tm9sf3, Tmbim6, Tmed2, Tmem72, Tmpo, Tmsb4x, Tnpo1, Top2a, Top2b, Topbp1, Tpi1, Tpm3, Tpr, Tpt1, Tpt1-ps3, Tram1, Trap1, Trim28, Trip12, Tuba1b, Tuba4a,
Tubb5, Tubb4b, Uba1, Uba2, Uba52, Ubb, Ubc, Ube2d3, Uck2, Uggt1, Uhrf1, Usp1, Usp7, Usp9x, Vcp, Vim, Wdr1, Xpo1, Xrn2, Ybx1, Ywhaq, Ywhaz

Gene list: U2AF1(S34F) Bone marrow Mutant GSE66793
Study: GSE66793
